CPC009 PC3 6H-BRD-K19973744-10.0
Homo sapiens, Enrichr library LINCS L1000 Chem Pert

Set type: genes differentially expressed after treatment with a drug or compound
Resource: https://clue.io/

Up-regulated or higher (5):
- CRY2 (cryptochrome circadian regulator 2)
- LHCGR (luteinizing hormone/choriogonadotropin receptor)
- LIMCH1 (LIM and calponin homology domains 1)
- PSMB10 (proteasome 20S subunit beta 10)
- RFX5 (regulatory factor X5)

Down-regulated or lower (9):
B9D2, CASKIN2, CASP6, CNOT3, DKFZP434A062, ERG, IFI44L, TBC1D1, TCP10L3
